Organism: Homo sapiens
Source: CM4AI KOLF21J CRISPRi Gene Perturbation Atlas, Harmonizome

Up-regulated genes (210):
ABCF3, ACKR1, ADCYAP1R1, ADH1A, ANGPTL5, ANKRD26, ANXA2R, AQP8, AQP9, ARIH1, ARL1, ARL14EP, ASB15, ATP10A, ATP13A2, BHLHA15, BSND, C2CD4B, CACUL1, CAGE1, CBLN3, CCDC27, CD274, CEBPE, CFAP184,
CFB, CHRNB2, CHST15, CIBAR2, CIMAP1D, CIMIP2C, CLEC4G, CLEC5A, CNIH2, CNR2, CNTN1, COX4I2, COXFA4L2, CRHBP, CRX, CST11, CXCR4, CYP26B1, CYSLTR1, CYTH4, DIAPH3, DLL1, DNAAF6, DNAJC9, DOK4,
DUOXA1, DUXB, ECEL1, EFCC1, EHBP1L1, ELOVL3, ENKD1, ERAP2, ERICH3, ERLN, ETNPPL, EXOG, EXTL1, FAM9B, FEN1, FGF10, FITM1, FOXA2, FRRS1, FSCN2, GABRG2, GAD2, GATA6, GFRAL, GJB3,
GOLGA8N, GPR12, GPR142, GPR149, GPR4, GPX2, GRIFIN, GSC, GTPBP4, GUCY2F, H3-5, HAO2, HCRTR2, HMGB4, HNF4A, HRG, IER3, IL17REL, IL1R1, ING3, IQCF1, IRAG2, ITGAL, IZUMO4, KCNE2,
KCNJ15, KRT86, KRTAP5-2, LAPTM5, LCAT, LGI4, LRRC72, LY6G6C, MAGEB16, MAP1S, MAPK15, MDFIC2, MEIS1, MEOX1, MFN2, MRC1, MS4A6E, MTMR3, MUC20, MYO1C, NAA11, NCR3, NECAP1, NKAPD1, NLRP5,
NT5C1B, NTRK2, NUTM2A, NUTM2D, OIT3, OR52I2, OR8A1, OR9Q1, OTUD6A, OXT, P2RY6, PAGE4, PCDHA3, PCDHB2, PCDHGB1, PF4V1, PGC, PI16, PKD2L1, PLA2G4C, POU3F2, PPM1K, PRAP1, PRKD3, PRPH,
PRR29, PRRX1, PRSS37, PRSS54, PSCA, PTGER2, PTGES2, PTPN20, PXT1, RABGGTB, RBPJL, REELD1, RETREG2, RGSL1, RLN3, RPEL1, RSPH4A, SAXO3, SCRT1, SECISBP2L, SERPINB4, SIGLEC11, SLC10A4, SLC22A11, SLC22A9,
SLC25A41, SLC28A2, SLC39A12, SLCO1C1, SLX1B, SP100, SPATA22, SPDEF, SPMIP7, SPRR1B, SQOR, SULT1E1, TBC1D21, TCF7L2, THAP11, THEMIS, TIAM1, TK2, TM4SF5, TMEM176B, TMPRSS6, TPH1, TRAP1, TRIM15, TRIM39,
TRIM63, TRPM5, UCP1, UTS2R, VCX3B, WFDC13, WNT10B, ZNF132, ZNF567, ZNF80

Silenced gene: CDS2
